Organism: Homo sapiens
Source: Harmonizome dataset CMAP Signatures of Differentially Expressed Genes for Small Molecules
Set type: small molecule perturbation
Association: gene-small molecule associations by differential expression of gene following small molecule perturbation
Measurement: gene expression by microarray

Increased expression (99):
- ABCB9 (ATP binding cassette subfamily B member 9)
- ABCC3 (ATP binding cassette subfamily C member 3)
- ABCD1 (ATP binding cassette subfamily D member 1)
- ALOX12 (arachidonate 12-lipoxygenase, 12S type)
- ALOX5 (arachidonate 5-lipoxygenase)
- ATN1 (atrophin 1)
- BARX2 (BARX homeobox 2)
- BAZ1B (bromodomain adjacent to zinc finger domain 1B)
- BBS9 (Bardet-Biedl syndrome 9)
- BHLHE40 (basic helix-loop-helix family member e40)
- BIN1 (bridging integrator 1)
- CACNB1 (calcium voltage-gated channel auxiliary subunit beta 1)
- CAMK2B (calcium/calmodulin dependent protein kinase II beta)
- CAPN9 (calpain 9)
- CCDC134 (coiled-coil domain containing 134)
- CD58 (CD58 molecule)
- CDKN2D (cyclin dependent kinase inhibitor 2D)
- CHRNA3 (cholinergic receptor nicotinic alpha 3 subunit)
- CLCN7 (Cl-/H+ antiporter 7)
- CLTC (clathrin heavy chain)
- CTSE (cathepsin E)
- DGCR2 (DiGeorge syndrome critical region gene 2)
- DNAJC16 (DnaJ heat shock protein family (Hsp40) member C16)
- DOK4 (docking protein 4)
- DPF3 (double PHD fingers 3)
- DSC3 (desmocollin 3)
- EFR3B (EFR3 homolog B)
- EGFL7 (EGF like domain multiple 7)
- ERCC2 (ERCC excision repair 2, TFIIH core complex helicase subunit)
- ETV5 (ETS variant transcription factor 5)
- FGFR3 (fibroblast growth factor receptor 3)
- FLJ42627 (uncharacterized LOC645644)
- FSCN1 (fascin actin-bundling protein 1)
- FZR1 (fizzy and cell division cycle 20 related 1)
- GAST (gastrin)
- GFI1 (growth factor independent 1 transcriptional repressor)
- GGA3 (golgi associated, gamma adaptin ear containing, ARF binding protein 3)
- GLP1R (glucagon like peptide 1 receptor)
- GNG7 (G protein subunit gamma 7)
- GNRHR (gonadotropin releasing hormone receptor)
- GPM6A (glycoprotein M6A)
- GRB10 (growth factor receptor bound protein 10)
- GRPR (gastrin releasing peptide receptor)
- H2BC15 (H2B clustered histone 15)
- HECW1 (HECT, C2 and WW domain containing E3 ubiquitin protein ligase 1)
- HFE (homeostatic iron regulator)
- IL1RN (interleukin 1 receptor antagonist)
- ING1 (inhibitor of growth family member 1)
- KCND3 (potassium voltage-gated channel subfamily D member 3)
- KCNH2 (potassium voltage-gated channel subfamily H member 2)
- KCTD7 (potassium channel tetramerization domain containing 7)
- KLHL29 (kelch like family member 29)
- KRT24 (keratin 24)
- LMX1B (LIM homeobox transcription factor 1 beta)
- MBNL2 (muscleblind like splicing regulator 2)
- MEAK7 (MTOR associated protein MEAK7)
- MMP3 (matrix metallopeptidase 3)
- MRTFA (myocardin related transcription factor A)
- MYOZ1 (myozenin 1)
- NEURL1 (neuralized E3 ubiquitin protein ligase 1)
- NFKBIB (NFKB inhibitor beta)
- NPHS2 (NPHS2 stomatin family member, podocin)
- OR1D2 (olfactory receptor family 1 subfamily D member 2)
- PADI1 (peptidyl arginine deiminase 1)
- PARVA (parvin alpha)
- PIN4 (peptidylprolyl cis/trans isomerase, NIMA-interacting 4)
- PIP5K1A (phosphatidylinositol-4-phosphate 5-kinase type 1 alpha)
- PLCB1 (phospholipase C beta 1)
- PPARG (peroxisome proliferator activated receptor gamma)
- PTGDS (prostaglandin D2 synthase)
- PTPN21 (protein tyrosine phosphatase non-receptor type 21)
- PYHIN1 (pyrin and HIN domain family member 1)
- RAB40AL (RAB40A like)
- RAD23B (RAD23 nucleotide excision repair protein B)
- RBMS2 (RNA binding motif single stranded interacting protein 2)
- RHBG (Rh family B glycoprotein)
- RHOBTB2 (Rho related BTB domain containing 2)
- RUNX1 (RUNX family transcription factor 1)
- SEL1L (SEL1L adaptor subunit of SYVN1 ubiquitin ligase)
- SETBP1 (SET binding protein 1)
- SLC24A1 (solute carrier family 24 member 1)
- SMG7 (SMG7 nonsense mediated mRNA decay factor)
- SMIM14 (small integral membrane protein 14)
- SPACA9 (sperm acrosome associated 9)
- SPARCL1 (SPARC like 1)
- SPOCK3 (SPARC (osteonectin), cwcv and kazal like domains proteoglycan 3)
- SSX3 (SSX family member 3)
- ST8SIA3 (ST8 alpha-N-acetyl-neuraminide alpha-2,8-sialyltransferase 3)
- STEAP4 (STEAP4 metalloreductase)
- SYNDIG1 (synapse differentiation inducing 1)
- TBXA2R (thromboxane A2 receptor)
- TTC9 (tetratricopeptide repeat domain 9)
- TTLL3 (tubulin tyrosine ligase like 3)
- UNC93B1 (unc-93B1 regulator of TLR signaling)
- VIPR2 (vasoactive intestinal peptide receptor 2)
- WIPI2 (WD repeat domain, phosphoinositide interacting 2)
- XAF1 (XIAP associated factor 1)
- ZBTB33 (zinc finger and BTB domain containing 33)
- ZNF37BP (zinc finger protein 37B, pseudogene)

Decreased expression (99):
TBC1D19, ZBTB48, ENO2, LAMA3, WDR3, SLC26A6, CEBPA, MAP3K8, MAP3K6, NALF1, RGS2, ETAA1, ITPKB, SLN, TSGA10, NPIPB3, MRM1, IFI27, PTDSS2, TAP1, GMEB1, PGBD5, NOC2L, VPS50, OR12D2,
INO80D, KIF13B, ZNF34, RPS6KA4, DOCK4, RGS17, SYT17, OVGP1, A4GALT, ACSL4, IFT70A, USP20, PLAU, NECAP2, MALL, ZNF639, DCAF13, GARRE1, SLC2A11, WBP2, DGKE, GALNT12, ZNF350, SCRN3, PIGQ,
RAC3, ZBTB25, HYI, LHX6, GABRB2, CISH, GPRIN2, EFNA3, MYO9A, ROM1, FAN1, N4BP3, IFT54, TUBA4B, CNGB3, PCDHGB5, BTF3P11, PAIP2B, SIX1, FSTL3, PLA2G10, BLNK, PRODH, BRINP3, HSD17B11,
SPINK5, FBXO22, PLEKHO1, CATSPERZ, NIPAL2, UPK3B, PRKCE, LRRC61, VAX2, AGPAT3, CPSF7, TMEM132A, S100A9, AXIN1, PACSIN3, WDR4, FBXL2, ZNF329, SLC25A23, MTA2, CIC, SCPEP1, TAF15, EN2

Gene list: famotidine-5011
